Organism: Homo sapiens
Source: Harmonizome dataset NIBR DRUG-seq U2OS MoA Box Gene Expression Profiles
Set type: drug perturbation
Association: gene-drug perturbation associations by differential expression of gene following drug perturbation
Measurement: gene expression by RNA-seq

Increased expression (58):
PGK1, S100A9, DDIT4, LOC112694756, TPI1, ANXA2, BLOC1S1, CA9, RPS18, RPL13A, SLC2A1, EIF4EBP1, FAM162A, C5orf46, TMEM258, ZP4, S100A6, MT2A, TRMT112, GAPDH, ENO1, TMSB10, RPL15, TNIP1, S100A2,
BLVRB, RPL41, PHPT1, FAU, CSNK2B, S100A11, RNF181, GSTP1, SERP1, RPL28, M6PR, RPSA, NOP10, RPS19, SH3BGRL3, PPP1R14B, PMEPA1, PSMD12, GNG5, NME1, APRT, ARLN, P4HA2, MTFP1, C1QL1,
LRRC75A, RPS9, FOXD1, LDHA, ATF4, S100A10, RPL38, PSMB3

Decreased expression (9):
- HSPA1A (heat shock protein family A (Hsp70) member 1A)
- DHRS2 (dehydrogenase/reductase 2)
- JPT1 (Jupiter microtubule associated homolog 1)
- CDC20 (cell division cycle 20)
- TUBB4B (tubulin beta 4B class IVb)
- CCT7 (chaperonin containing TCP1 subunit 7)
- DNAJA1 (DnaJ heat shock protein family (Hsp40) member A1)
- DHX30 (DExH-box helicase 30)
- SAFB (scaffold attachment factor B)

Gene list: AE-38-QT35_10uM
Dose=10uM, ML324, KDM4E targeting KDM4E (Novartis, 44143209)
Link: https://pubchem.ncbi.nlm.nih.gov/compound/44143209
